A549 QUERCETIN 10UM 24H
Homo sapiens, Enrichr library Sciplex Drug Perturbation Signatures 2025

Set type: genes differentially expressed after treatment with a drug or compound
Resource: https://jaspar.elixir.no/

Up-regulated or higher (500):
YWHAB, RGS17, CPEB4, MYO1B, EEIG2, FADS2, RPS29, GSK3B, PHB1, XRCC5, ADAR, SLC31A1, MSN, OST4, NHP2, RPLP1, S100A4, ZNF146, UBE2H, ANXA1, NCOA7, RMDN1, HYCC1, TMBIM6, DSC3,
PANK3, TMEM51, MACROD2, SYNGR2, PFN1, MAP2K3, GSTO1, SH3PXD2B, TPI1, BRAF, BRD10, NUCKS1, HELLS, RPSA, PYGB, FAM135A, RPL37A, AKR1C1, SEC62, PLP2, KARS1, RUFY1, GMPS, H2AZ2, PSMF1,
MCM5, HSP90AB1, ZNF592, SAE1, ASAP2, LY6E, ZDHHC7, G3BP1, AGR2, TSR1, KANSL1L, PNPT1, COG5, PRKAG2, IPO5, USP14, BLVRB, ATF7IP, PPP1R9A, TM9SF3, ECD, SYNCRIP, TUBA1B, ST8SIA4, LDHB,
PON3, PARD3B, AMIGO2, IPO9, DUSP16, ABCC1, MRI1, BAZ2B, RPLP0, BCAS3, ZNF407, PDSS1, CCT7, TRAM1, MBTD1, RPL18, MYO5A, KLHL12, SEC61A1, CADPS2, MRPL12, ANK2, TMSB4X, LIN28B, ELAVL1,
FKBP1A, HADHA, MTDH, KRT18, PFKFB3, STX6, G3BP2, SNRPB, RPL11, PPP1R12A, CSTF3, DSPP, PLEKHA8, MYORG, NR2F2, RHOA, TSKU, PPIG, STIP1, LPGAT1, UBE2M, PTP4A2, RNF213, COXFA4, ARRB2,
BMPR1A, TKT, SEMA3A, CCDC77, MAGT1, HSP90AA1, AHNAK2, LMAN2, AKR1C2, SRSF2, ATP11C, LMBRD2, ZNF706, LNX1, RAB33B, SLC41A2, NDC1, VEZF1, DPP3, GAPDH, APLP1, DNAJC5, TUFM, PRKX, ITM2B,
NIN, TBCD, TFPI2, IL10RB, ATL2, DDX46, ZZZ3, SETD1A, CD320, PRRC2C, RAD54L2, S100A10, HSPA5, ZDHHC5, PMS2, METAP2, DHX57, STK39, RPL5, TMEM230, PHKB, CCNI, CD151, RPL19, UBE2D2,
NPM1, CPEB2, METTL2B, TRAM2, UBR3, BABAM2, RPS12, ADAM10, MYT1, CNOT2, ZFAND5, NUP160, ATP5F1E, PTPN14, ALDH3A1, MUSK, WDR35, CTDSPL2, POLR2L, NRIP1, DYNC1H1, CCNY, NARS1, PSMA2, ZNF217,
CSNK1A1, PSMD14, KPNB1, VAC14, KTN1, UTP20, NCEH1, PCDH9, ARHGDIA, ATP5MC2, CLTC, WASHC5, UBL4A, TLN1, ERC2, RBBP8, MED25, CDC5L, EHMT1, GSTP1, APRT, CANX, EYA4, CALR, FBXO17,
SERINC1, YIF1B, ELF2, COLGALT1, ITPRIPL2, SLC3A2, TMTC2, TOP2B, PLEC, OSGIN2, CPLX2, FLNA, HSPB1, SFTPA2, KIF1B, AKAP12, PSMB6, CCT3, DKK1, BTN3A3, RPS2, MLEC, CD164, TMED9, CASP8AP2,
SKP1, CADM2, SKIC3, KRT8, WNK1, MBD4, GTF3C4, LRIF1, FOCAD, HSPE1, VPS13A, HEATR1, SLC25A5, RBM33, TSEN54, ZBTB7A, FGB, RPL13A, ADGRG6, TPST1, CA12, PITRM1, DHX29, CAMSAP2, INF2,
MGST1, KMT2A, RNFT2, FTL, ANO6, MXD4, ZNF367, CELSR1, TBC1D5, RPS7, RPL39, TCAF1, APMAP, ERI3, SSRP1, IL6ST, PAPOLG, WWC1, ASPH, SARAF, UBE2G1, SNX29, DRAP1, CCND1, BUB1,
XRCC6, DNAJC9, PDS5B, CHMP2A, NHERF2, FTH1, BRCA2, TM4SF1, CCT6A, P4HB, BTBD9, DNAJA1, AUP1, MYOF, ICE2, CHD1, RTF2, NAP1L1, HARS1, HACD3, METTL14, PRKDC, RRBP1, PIK3CB, ARHGAP22,
PKM, VPS72, FTO, EDEM2, CYB5B, YWHAE, APLP2, MBOAT7, ACTN4, GPD2, KRT81, NPEPPS, ITGB1, MACF1, LDHA, TPT1, USP39, ZNF586, TBC1D20, GNPDA1, TOPBP1, SCO1, MSH6, GALNT2, CEP57,
RPS4X, ERP29, PRSS23, GJD3, PRR12, DIAPH1, LGALS3BP, HSP90B1, PARP14, ANXA4, ZNF75A, EIF3I, KRT19, ASAP1, PRIM2, NBEA, EIF4G1, SPTBN1, TM4SF4, RPS11, MDM4, CNOT10, ARHGAP32, CLINT1, MTCH1,
TMOD3, RNASEK, CORO2A, PTEN, ATRX, NUP62, ABCD3, ZNF516, EIF4A3, ZRANB3, POFUT4, HNF1A, PNPLA8, HOMER2, PRMT1, PRDX1, PRR11, CD109, SLC7A11, S100A6, IQGAP1, LBR, ANKMY2, NGLY1, SYNJ2,
JUP, NLK, MRPL30, SLC12A9, AXL, ANO10, PEBP1, PAFAH1B2, TRIM66, CLDN2, ZNF169, TMPO, PHPT1, EPRS1, PPIB, ABLIM1, BORCS5, ROCK2, EIF3D, GPC6, NR6A1, PTPN12, SYNE2, CHD1L, TRMT112,
RPRD1A, MEIS2, ENSA, RPL31, NOTCH3, FAT1, EIF5AL1, RNF217, KDM2A, ENO1, NRP1, PHGDH, DENR, MRPL20, COX8A, RNF216, DNAJC7, CLPTM1, MMP7, DNAJB14, PTMS, METTL6, TMSB10, BSG, TFCP2,
ALDH1A1, VDAC2, OGFOD3, ABCG2, NEO1, UBE2Z, POTEF, PPP2R5E, HMBOX1, AKR1C3, MACROH2A1, ERN1, RPS6, MARCHF7, AKAP1, MCM4, CD99L2, NFIB, KMT2C, CTSD, RPS27A, KDELR1, LRP10, DDX52, SLC35E3,
ANKRD18B, SIK2, SACS, MTHFD1L, PDIA6, COPB1, EMP2, TUBB, ELP3, TRERF1, KIF18B, EEF2, SLC35B4, LPIN1, UBE2Q2, PAPSS2, ABL1, MARCKS, PSMA4, ZKSCAN1, BRCA1, WWP2, LAPTM4B, OGG1, RPS8

Down-regulated or lower (500):
AAK1, ABCC3, ABHD12, ABI1, ABTB2, ABTB3, ACBD6, ACSL3, ACYP2, ADD3, ADGRL2, ADNP, AFF4, AKR1B1, AKR1B10, ANAPC16, ANAPC5, ANKRD26, ANKRD44, APPBP2, APPL2, AREL1, ARFGEF1, ARFGEF2, ARFGEF3,
ARHGAP21, ARHGAP26, ARID4B, ARIH1, ATE1, ATM, ATOSA, ATP1B3, ATP8B1, ATP9A, ATRN, ATXN1, ATXN2, ATXN7L1, AUTS2, AZIN1, B4GALT5, BAIAP2L1, BCL11B, BCL2L1, BCLAF1, BMPR1B, BNC2, BRI3BP, C5,
CACNA1D, CACNA2D1, CALD1, CAMK2D, CAMKMT, CAPRIN1, CARHSP1, CCDC57, CD44, CD46, CD9, CDK19, CDK5RAP1, CDK7, CDR2, CDS2, CEP192, CEP95, CFDP1, CHPT1, CHST11, CLIP1, CLIP2, CLMN, CMIP,
CNNM2, CNTN1, CNTNAP3B, COBL, COG4, COMT, COPE, CP, CPSF7, CREBBP, CREM, CRIM1, CRK, CSNK2A2, CSTPP1, CUEDC1, CUX1, CYP24A1, CYRIB, DAPK1, DARS1, DCAF1, DCAF10, DCAF7, DCTN2,
DDHD2, DENND1A, DENND4C, DENND5A, DHX34, DIP2C, DLGAP3, DNA2, DNAAF9, DNAJA2, DNM1, DNM2, DOCK1, DOCK10, DOCK5, EEF1D, EEIG1, EEPD1, EFTUD2, EHBP1, EIF4A1, EIF4G3, ELOVL6, EML2, EML4,
EPC1, EPS8, ERCC6L2, ERGIC1, ERRFI1, ESCO2, ETF1, EXOC6, EXOC6B, EXT1, FA2H, FAM13B, FAM193A, FAM222B, FASN, FBL, FBXL2, FBXO11, FBXO33, FGD6, FHIT, FLVCR1, FMNL2, FN1, FNBP4,
FNDC3A, FNDC3B, FOSL1, FOXJ3, FOXK1, FOXP1, FRMD3, GBE1, GDI2, GEN1, GMDS, GOLGA1, GOLPH3L, GPATCH8, GPCPD1, GRAMD1A, GRB2, GSR, GTF2I, HBP1, HCFC1, HECTD1, HECTD4, HERC1, HIF1A,
HM13, HNRNPC, HOXB3, HS6ST1, HSPA9, HSPD1, IARS1, IFT81, IGF1R, IGF2BP1, IGF2BP2, IGF2BP3, ILF2, IMMP2L, INO80, INO80D, INVS, IP6K1, IPO7, IQGAP2, IQSEC2, ITFG2, ITPR2, JMJD1C, KANK1,
KANSL1, KCMF1, KIF13A, KIF4A, KLF7, KLHL5, KMT5B, KSR1, KYNU, LAMB1, LARGE1, LARP1B, LARP4, LARP4B, LDLR, LDLRAD4, LETMD1, LGR4, LIN52, LITAF, LLGL2, LMBR1, LPP, LRCH3, LRMDA,
LRRK2, LUC7L3, MACROH2A2, MAGI3, MAML3, MAP2K4, MAP3K14, MAP3K5, MAVS, MBNL1, MCTP1, MCU, MECP2, MED13L, MEIS3, MELTF, MGLL, MINDY2, MKLN1, MMAB, MORF4L2, MPG, MPRIP, MRTFA, MSH3,
MSI2, MSRB3, MTA3, MTCL1, MTUS1, MUC5B, MYO10, MYO19, MYO1E, MYO9B, MZF1, NCKAP5, NCOA2, NCOA3, NCOR2, NDUFAF2, NEDD4, NEDD9, NFATC2IP, NFX1, NINL, NOP58, NOVA1, NPAS2, NQO2,
NR4A1, NRG1, NSFL1C, NSMCE2, NSRP1, NTN4, NUAK2, NUFIP2, NUP93, NUP98, OLA1, OPHN1, ORC4, OSBPL10, PACS1, PAFAH1B1, PAPPA, PAQR5, PATJ, PAWR, PBX1, PCCA, PCED1B, PCNX2, PDE1C,
PDE4D, PDE7A, PDE8A, PDK4, PEX14, PHC3, PHF21A, PHIP, PIAS1, PILRA, PIP4K2A, PKN1, PLCB1, PLD5, PLEKHA5, PLEKHA7, PLOD2, PM20D1, PPARG, PPM1G, PPP1CA, PPP2R5A, PPP3CA, PPP6R2, PRKAA1,
PRKCA, PRPF40A, PRR14L, PSEN1, PSMD12, PSME4, PTBP1, PTBP3, PTER, PTGES3, PTGR1, PTK2, PTP4A1, PTPN3, PTPRG, PTPRJ, PTPRK, PUM1, PUS7, QRICH1, R3HDM2, RAB10, RAB1A, RAB6A, RAP1B,
RAP1GAP2, RAPH1, RBFOX3, RBM41, RBM47, RBM6, RBPMS, REEP3, REEP5, REV3L, RHEB, RHOF, RHPN2, RICTOR, RILPL1, RIN2, RNASEH1, RNF111, RNF115, RNF13, RNF19A, ROBO1, ROCK1, RORA, RPL15,
RPS5, RRAS2, SBNO1, SCAF8, SCAI, SCMH1, SCN9A, SEL1L3, SEPTIN10, SEPTIN9, SERPINE1, SETBP1, SETD2, SH3D19, SH3RF1, SHLD1, SHTN1, SIK3, SIPA1L3, SKIL, SLC22A3, SLC35F3, SLC38A1, SLC38A2, SLC39A11,
SLC4A7, SLC6A6, SLC7A1, SLK, SLTM, SMAD3, SMAD6, SMC5, SMIM14, SMURF2, SNRPD2, SNX9, SOCS5, SP3, SPAG9, SPATA7, SPG11, SPIDR, SPTAN1, SREBF1, SREBF2, SRFBP1, SRGAP1, SRPK1, SSH2,
SSR3, ST6GAL2, STAT3, STYXL1, SUCLG2, SYNRG, TACC1, TACC2, TAF1, TAF1B, TANC2, TAOK1, TBCE, TBK1, TBL1X, TFPI, THOC2, THRB, THSD4, THSD7A, TM4SF20, TMCC1, TMED10, TMEM156, TMEM41B,
TNFRSF10B, TNPO1, TNRC18, TNRC6B, TNS3, TOP3A, TP53, TP63, TPM4, TRIM33, TRIM37, TRIO, TRPM7, TTC27, TTLL10, TUBA1C, UBA2, UBE2O, UGDH, UNC13B, USP3, USP34, USP48, USP53, VASP,
VCL, VMP1, VPS41, VPS8, VRK2, VSIG10, VTI1A, WDR33, WDR59, WWOX, XIAP, YIPF4, ZBTB20, ZBTB25, ZCCHC7, ZDHHC17, ZDHHC20, ZFAND3, ZFAND6, ZFYVE9, ZMAT4, ZNF121, ZNF148, ZNF280D, ZSCAN5A
